CPC008 VCAP 6H-ncgc00181375-01-10.0
Homo sapiens, Enrichr library LINCS L1000 Chem Pert

Set type: genes differentially expressed after treatment with a drug or compound
Resource: https://clue.io/

Up-regulated or higher (62):
ABL1, ACKR4, ADCY2, ADH5, ALDOB, APMAP, ASMT, ASRGL1, ATP2C1, ATP5PF, BATF, BTF3P11, C2CD5, CA12, CBLL1, CDC14B, CDHR1, CMPK1, COL8A2, CPA4, CPNE3, CRTC3, CRY2, DCAF10, DSG2,
ENPP1, ERLIN1, FBXO9, GRID2, GULP1, HLA-DRA, JUN, MAIP1, MNAT1, MVB12B, NAXD, NOTCH1, NPEPL1, NQO2, OGFRL1, PLXDC1, PLXNA1, PODXL, PPARG, PPP1R14B, RBM15B, REEP4, RPA1, RPL18, RREB1,
RRP8, SLC22A1, SLC3A2, SNCA, SOX11, SPINK2, SSTR3, STX1A, STXBP2, TMEM230, TRIM13, ZWINT

Down-regulated or lower (10):
CDV3, CLCN4, COMMD4, DAXX, LOC145678, MLEC, EFR3B, NTRK2, NOX4, FEZ2
